CPC006 THP1 6H-BRD-K01868942-160.0
Homo sapiens, Enrichr library LINCS L1000 Chem Pert

Set type: genes differentially expressed after treatment with a drug or compound
Resource: https://clue.io/

Up-regulated or higher (86):
CLEC1B YME1L1 APMAP NR4A2 CTNNAL1 TANK PGAM1 CPD HUNK KBTBD11 KERA ZNF821 TAPBPL ITPR1 LIMCH1 PLEKHH3 IQCH KIAA0894 DUSP6 KAT8 ACD ITGA2 MPZL1 PHKA1 IL12A
OR10J1 ITGB1BP1 CEP104 PRNP JMJD7 TSKU IREB2 TCP11L1 COPS8 PRAMEF11 KCNQ2 INO80B IDUA USP15 PRR14L PRPF4 KCNA3 VHL IGHMBP2 KLHL35 NPDC1 ARPC2 NTRK2 ORC1 PCBD1
H2BC8 SLC25A13 IL16 ENPP1 PTMA RPS6KB1 CCNB2 IGHM PPFIBP2 CHAC1 OGT ALDOA TBC1D1 CDC14B TCP10L KAZALD1 KRIT1 KRAS DBI NR2E3 ABR WSB1 PATJ ALDH9A1 DTX2
TXNRD1 PNMA2 NPHP4 COPS7B ZBTB24 HLA-DRA WFDC8 ZNF83 MAPK1IP1L TMEM230 HUS1

Down-regulated or lower (35):
CAMKK2, FTSJ1, GDI2, BCL7A, ABHD5, PPIG, ACKR4, CEP85, CCNF, CLDN7, GOLPH3L, ETHE1, FN3K, HLA-B, FAM215A, HNRNPL, KLHL21, BCR, CALM1, CTNND1, DCUN1D4, CYLD, ADD3, BUB1, INPP1,
CD68, ACTL8, PPP2R3C, LINC00574, DNAL4, IFNA2, RNMT, ADCK2, CTNNA1, CDC42BPA
